Gene list: CPC006 NCIH2073 6H-manumycin a-9.08
Species: Homo sapiens
Database: Enrichr library LINCS L1000 Chem Pert
Set type: genes differentially expressed after treatment with a drug or compound
Resource: https://clue.io/

Up-regulated or higher (77):
- ABCA3 (ATP binding cassette subfamily A member 3)
- ADH5 (alcohol dehydrogenase 5 (class III), chi polypeptide)
- APBA1 (amyloid beta precursor protein binding family A member 1)
- APOE (apolipoprotein E)
- APOOL (apolipoprotein O like)
- ASCC1 (activating signal cointegrator 1 complex subunit 1)
- ASRGL1 (asparaginase and isoaspartyl peptidase 1)
- ATP2B2 (ATPase plasma membrane Ca2+ transporting 2)
- ATP5F1D (ATP synthase F1 subunit delta)
- ATP6V0A1 (ATPase H+ transporting V0 subunit a1)
- BAX (BCL2 associated X, apoptosis regulator)
- BBX (BBX high mobility group box domain containing)
- BSPRY (B-box and SPRY domain containing)
- C5 (complement C5)
- C6orf62 (chromosome 6 open reading frame 62)
- CDHR1 (cadherin related family member 1)
- CNTN1 (contactin 1)
- CRTAP (cartilage associated protein)
- CXCL2 (C-X-C motif chemokine ligand 2)
- CYP2W1 (cytochrome P450 family 2 subfamily W member 1)
- DICER1 (dicer 1, ribonuclease III)
- DTL (denticleless E3 ubiquitin protein ligase adapter)
- DTNB (dystrobrevin beta)
- ERG (ETS transcription factor ERG)
- ERLIN1 (ER lipid raft associated 1)
- EZH1 (enhancer of zeste 1 polycomb repressive complex 2 subunit)
- FLNA (filamin A)
- FLT1 (fms related receptor tyrosine kinase 1)
- FN1 (fibronectin 1)
- GOSR2 (golgi SNAP receptor complex member 2)
- H2AC11 (H2A clustered histone 11)
- HADHA (hydroxyacyl-CoA dehydrogenase trifunctional multienzyme complex subunit alpha)
- HCG4B (HLA complex group 4B)
- HRH4 (histamine receptor H4)
- HSP90B1 (heat shock protein 90 beta family member 1)
- IDS (iduronate 2-sulfatase)
- IL17RC (interleukin 17 receptor C)
- IL6ST (interleukin 6 cytokine family signal transducer)
- INVS (inversin)
- IQCH (IQ motif containing H)
- ITGB4 (integrin subunit beta 4)
- ITSN1 (intersectin 1)
- KAT7 (lysine acetyltransferase 7)
- KIF5B (kinesin family member 5B)
- LHX1 (LIM homeobox 1)
- ME2 (malic enzyme 2)
- MELK (maternal embryonic leucine zipper kinase)
- MPC2 (mitochondrial pyruvate carrier 2)
- NPY (neuropeptide Y)
- NREP (neuronal regeneration related protein)
- NRXN2 (neurexin 2)
- NUSAP1 (nucleolar and spindle associated protein 1)
- PHGDH (phosphoglycerate dehydrogenase)
- PLEKHM1 (pleckstrin homology and RUN domain containing M1)
- PPIB (peptidylprolyl isomerase B)
- PPIC (peptidylprolyl isomerase C)
- PPID (peptidylprolyl isomerase D)
- PRY (PTPN13 like Y-linked)
- PSMD10 (proteasome 26S subunit, non-ATPase 10)
- PTK2B (protein tyrosine kinase 2 beta)
- PTPN13 (protein tyrosine phosphatase non-receptor type 13)
- RBM15B (RNA binding motif protein 15B)
- RITA1 (RBPJ interacting and tubulin associated 1)
- RNF34 (ring finger protein 34)
- RNH1 (ribonuclease/angiogenin inhibitor 1)
- SMC1A (structural maintenance of chromosomes 1A)
- SNCA (synuclein alpha)
- STIMATE (STIM activating enhancer)
- STXBP2 (syntaxin binding protein 2)
- TADA3 (transcriptional adaptor 3)
- TIMELESS (timeless circadian regulator)
- UBE3B (ubiquitin protein ligase E3B)
- UBQLN2 (ubiquilin 2)
- WASHC3 (WASH complex subunit 3)
- XK (X-linked Kx blood group antigen, Kell and VPS13A binding protein)
- ZFAND5 (zinc finger AN1-type containing 5)
- ZNF586 (zinc finger protein 586)

Down-regulated or lower (102):
ABCC6, ADAM28, ADCY9, AK2, AMDHD2, ANK2, APAF1, APIP, ARHGAP32, ARHGAP33, ASB1, ASCL1, ASGR2, ASMT, ATF4, ATP6V0C, ATP9A, B3GALT1, BCAR3, BHLHE40, BLNK, BLOC1S1, CA14, CADM4, CASK,
CCDC40, CCDC88A, CCL5, CD33, CD47, CD82, CDC42BPA, CDK13, CFAP68, CHIC2, CHKB, CHL1, CISD1, CLDN18, CLEC7A, CLN5, CNOT3, CNOT8, CNTLN, COPS7B, COPZ1, CPNE6, CTTN, CUL4B, CYP2D6,
CYP4A11, DAXX, DDIT4, DIDO1, DLGAP1, DNAAF2, DTX2, EGFR, EHMT1, EIF5A, EPAS1, EPM2A, ERAP1, ERC2-IT1, FDFT1, FEZ2, FOXD2, FUBP1, FZR1, GATA3, GNG5, GNL3L, GOLGB1, H2AC8, H2BC5,
HBB, HESX1, IFI44L, KCNQ3, MTCL1, MYDGF, NPEPL1, OXCT1, PLXNA1, POP4, PSME2, PTPN1, PTPN21, PUM2, PWP1, RPL18, SFRP1, SIKE1, SLC38A6, SOX11, TBC1D31, TRIB3, ZNF232, ZNF821, ZNF83,
ZNF862, ZYX
